Organism: Homo sapiens
Source: Harmonizome dataset Tahoe Therapeutics Tahoe 100M Perturbation Atlas
Set type: drug perturbation
Association: gene-drug perturbation associations by differential expression of gene following drug perturbation
Measurement: gene expression by RNA-seq

Increased expression (100):
- PTMA (prothymosin alpha)
- HSP90AB1 (heat shock protein 90 alpha family class B member 1)
- NPM1 (nucleophosmin 1)
- CEMIP (cell migration inducing hyaluronidase 1)
- AHNAK (AHNAK nucleoprotein)
- ITGA6 (integrin subunit alpha 6)
- RPL3 (ribosomal protein L3)
- DSPP (dentin sialophosphoprotein)
- VEGFA (vascular endothelial growth factor A)
- ENO1 (enolase 1)
- EIF4B (eukaryotic translation initiation factor 4B)
- POTEF (POTE ankyrin domain family member F)
- FAT1 (FAT atypical cadherin 1)
- EEF2 (eukaryotic translation elongation factor 2)
- PCBP2 (poly(rC) binding protein 2)
- RPS12 (ribosomal protein S12)
- EZR (ezrin)
- TPM3 (tropomyosin 3)
- DNAJC5 (DnaJ heat shock protein family (Hsp40) member C5)
- YBX1 (Y-box binding protein 1)
- ITPRID2 (ITPR interacting domain containing 2)
- MYL6 (myosin light chain 6)
- EIF3A (eukaryotic translation initiation factor 3 subunit A)
- MYH9 (myosin heavy chain 9)
- FAM13A (family with sequence similarity 13 member A)
- EIF4A1 (eukaryotic translation initiation factor 4A1)
- ANP32B (acidic nuclear phosphoprotein 32 family member B)
- MCL1 (MCL1 apoptosis regulator, BCL2 family member)
- HNRNPA1 (heterogeneous nuclear ribonucleoprotein A1)
- FLNB (filamin B)
- CCNY (cyclin Y)
- RPS3 (ribosomal protein S3)
- PDIA6 (protein disulfide isomerase family A member 6)
- SET (SET nuclear proto-oncogene)
- KRT8 (keratin 8)
- CALR (calreticulin)
- VMP1 (vacuole membrane protein 1)
- RPL4 (ribosomal protein L4)
- HSP90AA1 (heat shock protein 90 alpha family class A member 1)
- SRRM2 (serine/arginine repetitive matrix 2)
- ANKRD11 (ankyrin repeat domain 11)
- SLC2A1 (solute carrier family 2 member 1)
- HSPA8 (heat shock protein family A (Hsp70) member 8)
- TNS4 (tensin 4)
- DIAPH1 (diaphanous related formin 1)
- MGAT5 (alpha-1,6-mannosylglycoprotein 6-beta-N-acetylglucosaminyltransferase)
- BNIP3 (BCL2 interacting protein 3)
- P4HA1 (prolyl 4-hydroxylase subunit alpha 1)
- ACTG1 (actin gamma 1)
- ASPH (aspartate beta-hydroxylase)
- UBA6 (ubiquitin like modifier activating enzyme 6)
- TPM4 (tropomyosin 4)
- GRIN2B (glutamate ionotropic receptor NMDA type subunit 2B)
- ABHD2 (abhydrolase domain containing 2, acylglycerol lipase)
- SFPQ (splicing factor proline and glutamine rich)
- SSR1 (signal sequence receptor subunit 1)
- EREG (epiregulin)
- HYOU1 (hypoxia up-regulated 1)
- CTNNB1 (catenin beta 1)
- ENO2 (enolase 2)
- SRSF11 (serine and arginine rich splicing factor 11)
- EEF1A1 (eukaryotic translation elongation factor 1 alpha 1)
- SYNCRIP (synaptotagmin binding cytoplasmic RNA interacting protein)
- FOS (Fos proto-oncogene, AP-1 transcription factor subunit)
- HNRNPU (heterogeneous nuclear ribonucleoprotein U)
- RPS17 (ribosomal protein S17)
- PTEN (phosphatase and tensin homolog)
- KTN1 (kinectin 1)
- HSP90B1 (heat shock protein 90 beta family member 1)
- APLP2 (amyloid beta precursor like protein 2)
- PNN (pinin, desmosome associated protein)
- SYNE2 (spectrin repeat containing nuclear envelope protein 2)
- UACA (uveal autoantigen with coiled-coil domains and ankyrin repeats)
- HNRNPR (heterogeneous nuclear ribonucleoprotein R)
- PCM1 (pericentriolar material 1)
- CSNK1A1 (casein kinase 1 alpha 1)
- MACF1 (microtubule actin crosslinking factor 1)
- CENPF (centromere protein F)
- ATP1B1 (ATPase Na+/K+ transporting subunit beta 1)
- ERRFI1 (ERBB receptor feedback inhibitor 1)
- SEL1L (SEL1L adaptor subunit of SYVN1 ubiquitin ligase)
- ITGB4 (integrin subunit beta 4)
- MLEC (malectin)
- RPL37A (ribosomal protein L37a)
- ZNF638 (zinc finger protein 638)
- CLCN3 (Cl-/H+ antiporter 3)
- CKAP5 (cytoskeleton associated protein 5)
- KIF16B (kinesin family member 16B)
- CCNC (cyclin C)
- DDX39B (DExD-box helicase 39B)
- AFDN (afadin, adherens junction formation factor)
- CD46 (CD46 molecule)
- UBE2D3 (ubiquitin conjugating enzyme E2 D3)
- GOLGB1 (golgin B1)
- LRBA (LPS responsive beige-like anchor protein)
- RPS7 (ribosomal protein S7)
- RALB (RAS like proto-oncogene B)
- CD47 (CD47 molecule)
- YWHAZ (tyrosine 3-monooxygenase/tryptophan 5-monooxygenase activation protein zeta)
- PPP1R15A (protein phosphatase 1 regulatory subunit 15A)

Decreased expression (100):
GAPDH, HSPA5, TPT1, MUC5AC, H1-0, RPS6, SLC12A2, RPL35A, TNFRSF10B, SLC7A11, PGK1, AGR2, CD55, LOC112694756, CD44, EEF1G, RPL34, RPS24, HMGA1, NDRG1, MYO1E, AP2B1, NPSR1, RPL8, SCD,
RPLP0, PDIA3, LDHA, RPLP1, TRIM2, ARF1, ERO1A, RPL12, PIGR, EPS8, HMGB1, ONECUT3, RPS21, GNAS, CCND1, PRSS3, RPL38, MDM2, CADPS, POF1B, PCNP, ERC2, BTG1, CCNI, CASK,
BTBD9, PPP1CC, PCDHB16, VDAC1, RPS19, MXD1, SHROOM3, FUS, RRBP1, GMDS, ANKHD1, RPS15, GDF15, RPL27A, HDLBP, RPL13A, KDM3A, TUBB4B, SERPINB5, ZFAND3, SLC38A2, IARS1, NFKBIZ, IRF2BP2, GCC2,
IER3, GADD45A, H3-3B, NT5C2, PHLDA1, PATJ, PNISR, ASNS, DDX5, S100A10, COPB2, RPS11, NEBL, AP3B1, KRT19, HNRNPK, RPS29, TUBB, FTL, ARFGEF3, COG5, MUC5B, GPRC5A, ZNF33A, ATP5F1B

Gene list: Ivabradine (hydrochloride)_LS 180
Ivabradine (hydrochloride) perturbation in LS 180 cell line (Tahoe Therapeutics)
